# enalapril-7265

Organism: Homo sapiens
Source: Harmonizome dataset CMAP Signatures of Differentially Expressed Genes for Small Molecules
Set type: small molecule perturbation
Association: gene-small molecule associations by differential expression of gene following small molecule perturbation
Measurement: gene expression by microarray

Increased expression (99):
- REEP2 (receptor accessory protein 2)
- ADCK2 (aarF domain containing kinase 2)
- LY6D (lymphocyte antigen 6 family member D)
- RANBP1 (RAN binding protein 1)
- OGA (O-GlcNAcase)
- CLUHP3 (CLUH pseudogene 3)
- SS18 (SS18 subunit of BAF chromatin remodeling complex)
- MAN1A1 (mannosidase alpha class 1A member 1)
- ESRRA (estrogen related receptor alpha)
- CNTNAP2 (contactin associated protein 2)
- ZFYVE9 (zinc finger FYVE-type containing 9)
- GABPB1-IT1 (GABPB1 intronic transcript)
- LNPEP (leucyl and cystinyl aminopeptidase)
- ZNF134 (zinc finger protein 134)
- ZNF408 (zinc finger protein 408)
- SCAI (suppressor of cancer cell invasion)
- FLOT2 (flotillin 2)
- MGAT3 (beta-1,4-mannosyl-glycoprotein 4-beta-N-acetylglucosaminyltransferase)
- NDUFB7 (NADH:ubiquinone oxidoreductase subunit B7)
- NF2 (NF2, moesin-ezrin-radixin like (MERLIN) tumor suppressor)
- SQSTM1 (sequestosome 1)
- TNPO3 (transportin 3)
- KCTD20 (potassium channel tetramerization domain containing 20)
- AHI1 (Abelson helper integration site 1)
- GGA1 (golgi associated, gamma adaptin ear containing, ARF binding protein 1)
- ZNF274 (zinc finger protein 274)
- ING2 (inhibitor of growth family member 2)
- RUSC2 (RUN and SH3 domain containing 2)
- SPINK1 (serine peptidase inhibitor Kazal type 1)
- HOMER2 (homer scaffold protein 2)
- CD47 (CD47 molecule)
- ALDH7A1 (aldehyde dehydrogenase 7 family member A1)
- CXCL3 (C-X-C motif chemokine ligand 3)
- LHX2 (LIM homeobox 2)
- PIGC (phosphatidylinositol glycan anchor biosynthesis class C)
- MTUS1 (microtubule associated scaffold protein 1)
- NRP1 (neuropilin 1)
- CNNM4 (cyclin and CBS domain divalent metal cation transport mediator 4)
- POLDIP3 (DNA polymerase delta interacting protein 3)
- CASP1 (caspase 1)
- RNF125 (ring finger protein 125)
- ZNF165 (zinc finger protein 165)
- SNAPC5 (small nuclear RNA activating complex polypeptide 5)
- MAPK14 (mitogen-activated protein kinase 14)
- GOLGA1 (golgin A1)
- GLRB (glycine receptor beta)
- ENTPD1 (ectonucleoside triphosphate diphosphohydrolase 1)
- MMP14 (matrix metallopeptidase 14)
- FGF13 (fibroblast growth factor 13)
- SIRT3 (sirtuin 3)
- RRN3P1 (RRN3 pseudogene 1)
- WWC1 (WW and C2 domain containing 1)
- DNAJB4 (DnaJ heat shock protein family (Hsp40) member B4)
- STAG3L4 (STAG3 cohesin complex component like 4 (pseudogene))
- CEACAM6 (CEA cell adhesion molecule 6)
- LZTR1 (leucine zipper like post translational regulator 1)
- OPA3 (outer mitochondrial membrane lipid metabolism regulator OPA3)
- STAM2 (signal transducing adaptor molecule 2)
- CSPP1 (centrosome and spindle pole associated protein 1)
- CTSK (cathepsin K)
- PHLDA3 (pleckstrin homology like domain family A member 3)
- NCKAP1 (NCK associated protein 1)
- PICALM (phosphatidylinositol binding clathrin assembly protein)
- RALGPS1 (Ral GEF with PH domain and SH3 binding motif 1)
- TMEM120B (transmembrane protein 120B)
- SCARB2 (scavenger receptor class B member 2)
- NNMT (nicotinamide N-methyltransferase)
- ARMCX2 (armadillo repeat containing X-linked 2)
- PLAG1 (PLAG1 zinc finger)
- OCA2 (OCA2 melanosomal transmembrane protein)
- H1-6 (H1.6 linker histone, cluster member)
- COX4I1 (cytochrome c oxidase subunit 4I1)
- JAG2 (jagged canonical Notch ligand 2)
- OGFOD2 (2-oxoglutarate and iron dependent oxygenase domain containing 2)
- PTPN11 (protein tyrosine phosphatase non-receptor type 11)
- HPS4 (HPS4 biogenesis of lysosomal organelles complex 3 subunit 2)
- MAN1C1 (mannosidase alpha class 1C member 1)
- ITGB7 (integrin subunit beta 7)
- GTF2I (general transcription factor IIi)
- PKNOX1 (PBX/knotted 1 homeobox 1)
- TTLL1 (TTL family tubulin polyglutamylase complex subunit L1)
- DAGLA (diacylglycerol lipase alpha)
- AKR1B1 (aldo-keto reductase family 1 member B)
- MARK4 (microtubule affinity regulating kinase 4)
- F3 (coagulation factor III, tissue factor)
- TAOK2 (TAO kinase 2)
- MYRF (myelin regulatory factor)
- TUT1 (terminal uridylyl transferase 1, U6 snRNA-specific)
- MAPK12 (mitogen-activated protein kinase 12)
- CAND2 (cullin associated and neddylation dissociated 2 (putative))
- WT1 (WT1 transcription factor)
- MOCS3 (molybdenum cofactor synthesis 3)
- GPC3 (glypican 3)
- MFSD6 (major facilitator superfamily domain containing 6)
- RNFT1 (ring finger protein, transmembrane 1)
- STX7 (syntaxin 7)
- TRIM14 (tripartite motif containing 14)
- MBNL2 (muscleblind like splicing regulator 2)
- ANP32A-IT1 (ANP32A intronic transcript 1)

Decreased expression (98):
ABHD8, ANAPC2, ARHGDIB, AXIN1, BCORL1, BDNF, C1orf115, C1R, CCDC25, CCNJL, CCRL2, CDC42EP1, CDKN1A, DET1, EGLN2, EN1, EPHA4, ERN2, EVPL, F8, FAM53B, FGD1, FIG4, FSTL3, GLCE,
GNB1L, GPR176, GPRASP1, GRWD1, H2AC14, H3C8, HLA-J, HLX, HYAL3, KRABD4, KRT15, LDAF1, LHFPL6, LIMS2, LRFN4, MCM9, MISP, MTRF1, MUM1, MXD3, MXRA8, MYO19, NAG18, NAPG, NKX3-2,
NME3, ODF2, OSGEPL1, OSMR, PARD6A, PDE8B, PIAS3, PILRB, PIN1, PLEKHO2, PPAN, PRICKLE3, PTPN9, RASA2, RHOB, RNF126P1, RPGR, RPL23AP32, SERINC5, SFXN1, SGF29, SKA1, SLC17A5, SLC25A10, SPEG,
STARD13, SYF2, TAB1, TGFB3, THOC6, TIGD6, TMC5, TMEM132A, TMEM209, TNFSF13, TOLLIP, TRAF5, TRAIP, TREX1, TRIM21, USP27X, XAB2, ZNF227, ZNF230, ZNF282, ZNF415, ZNF770, ZSCAN31
